Gene set: 7d TEO
Species: Rattus norvegicus
Database: Enrichr library TG GATES 2020
Set type: genes differentially expressed in rat or human cells and tissues after a compound
Resource: https://toxico.nibiohn.go.jp/english/

Genes (150):
- Acp1 (acid phosphatase 1)
- Acsm2 (acyl-CoA synthetase medium-chain family member 2)
- Adgrv1 (adhesion G protein-coupled receptor V1)
- Adh1-ps1 (alcohol dehydrogenase 1C (class I), gamma polypeptide, pseudogene 1)
- Akr1b7 (aldo-keto reductase family 1, member B7)
- Aldh1a1 (aldehyde dehydrogenase 1 family, member A1)
- ALDR5
- Ankrd44 (ankyrin repeat domain 44)
- Arhgef26 (Rho guanine nucleotide exchange factor 26)
- Tat (tyrosine aminotransferase)
- Bcat2 (branched chain amino acid transaminase 2)
- Bdh2 (3-hydroxybutyrate dehydrogenase 2)
- Btg2 (BTG anti-proliferation factor 2)
- Ca3 (carbonic anhydrase 3)
- Ccdc117 (coiled-coil domain containing 117)
- Ccdc51 (coiled-coil domain containing 51)
- Ccl5 (C-C motif chemokine ligand 5)
- Cd37 (CD37 molecule)
- Cd68 (Cd68 molecule)
- Cd74 (CD74 molecule)
- Cdh11 (cadherin 11)
- Chd1l (chromodomain helicase DNA binding protein 1-like)
- Chek1 (checkpoint kinase 1)
- Chmp4c (charged multivesicular body protein 4C)
- Clec4f (C-type lectin domain family 4, member F)
- Clec9a (C-type lectin domain containing 9A)
- Cmpk2 (cytidine/uridine monophosphate kinase 2)
- Cmya5 (cardiomyopathy associated 5)
- Cpb1 (carboxypeptidase B1)
- Crot (carnitine O-octanoyltransferase)
- Csad (cysteine sulfinic acid decarboxylase)
- Cybb (cytochrome b-245 beta chain)
- Cyp4a1 (cytochrome P450, family 4, subfamily a, polypeptide 1)
- Cyp4a3 (cytochrome P450, family 4, subfamily a, polypeptide 3)
- Cyyr1 (cysteine and tyrosine rich 1)
- Dio1 (iodothyronine deiodinase 1)
- Dll1 (delta like canonical Notch ligand 1)
- Dock7 (dedicator of cytokinesis 7)
- Ednra (endothelin receptor type A)
- Efna1 (ephrin A1)
- Efna5 (ephrin A5)
- Evl (Enah/Vasp-like)
- Fam89a (family with sequence similarity 89, member A)
- Fbxl17l1 (F-box and leucine-rich repeat protein 17 like 1)
- Fcgr3a (Fc gamma receptor 3A)
- Fgf21 (fibroblast growth factor 21)
- Flvcr2 (FLVCR choline and putative heme transporter 2)
- Gadd45g (growth arrest and DNA-damage-inducible, gamma)
- Gfra1 (GDNF family receptor alpha 1)
- Glipr1 (GLI pathogenesis-related 1)
- Gmppb (GDP-mannose pyrophosphorylase B)
- Gnat3 (G protein subunit alpha transducin 3)
- Gpam (glycerol-3-phosphate acyltransferase, mitochondrial)
- Gpr68 (G protein-coupled receptor 68)
- Gpt2 (glutamic--pyruvic transaminase 2)
- Gsta3 (glutathione S-transferase alpha 3)
- Hacl1 (2-hydroxyacyl-CoA lyase 1)
- Hao2 (hydroxyacid oxidase 2)
- Ier5 (immediate early response 5)
- Ifit1 (interferon-induced protein with tetratricopeptide repeats 1)
- Ifit3 (interferon-induced protein with tetratricopeptide repeats 3)
- Igfbp2 (insulin-like growth factor binding protein 2)
- Il7r (interleukin 7 receptor)
- Inhbe (inhibin subunit beta E)
- Ipo11 (importin 11)
- Irf7 (interferon regulatory factor 7)
- Isg15 (ISG15 ubiquitin-like modifier)
- Klf3 (KLF transcription factor 3)
- Klf9 (KLF transcription factor 9)
- Ldaf1 (lipid droplet assembly factor 1)
- Lepr (leptin receptor)
- LOC100910973 (uncharacterized LOC100910973)
- LOC100912041 (uncharacterized LOC100912041)
- LOC102546766 (uncharacterized LOC102546766)
- LOC102555400
- Lox (lysyl oxidase)
- Lpin1 (lipin 1)
- Lrat (lecithin retinol acyltransferase)
- Lurap1l (leucine rich adaptor protein 1-like)
- Ly6e (lymphocyte antigen 6 family member E)
- Mef2c (myocyte enhancer factor 2C)
- Mocos (molybdenum cofactor sulfurase)
- Ms4a6a (membrane spanning 4-domains A6A)
- Msrb3 (methionine sulfoxide reductase B3)
- Mup4l1 (major urinary protein 4 like 1)
- Mx1 (MX dynamin like GTPase 1)
- Mybphl (myosin binding protein H-like)
- Dtnb (dystrobrevin, beta)
- Neurl3 (neuralized E3 ubiquitin protein ligase 3)
- Nox4 (NADPH oxidase 4)
- Nr1d2 (nuclear receptor subfamily 1, group D, member 2)
- Nufip2 (nuclear FMR1 interacting protein 2)
- Onecut1 (one cut homeobox 1)
- Pabpc1l2a (poly(A) binding protein, cytoplasmic 1-like 2A)
- Parp9 (poly (ADP-ribose) polymerase family, member 9)
- Pawr (pro-apoptotic WT1 regulator)
- Pde4b (phosphodiesterase 4B)
- Pld4 (phospholipase D family, member 4)
- Plekhd1 (pleckstrin homology and coiled-coil domain containing D1)
- Plekhh1 (pleckstrin homology, MyTH4 and FERM domain containing H1)
- Pnisr (PNN interacting serine and arginine rich protein)
- Podxl2 (podocalyxin-like 2)
- Poteml2 (POTE ankyrin domain family member M like 2)
- Ppp1r12a (protein phosphatase 1, regulatory subunit 12A)
- Ppp2r1b (protein phosphatase 2 scaffold subunit A beta)
- Prlr (prolactin receptor)
- Proser2 (proline and serine rich 2)
- Prr12 (proline rich 12)
- Prune2 (prune homolog 2 with BCH domain)
- R3hdm2 (R3H domain containing 2)
- Rapgef4 (Rap guanine nucleotide exchange factor 4)
- Rassf4 (Ras association domain family member 4)
- Rchy1 (ring finger and CHY zinc finger domain containing 1)
- Rexo4 (RNA exonuclease 4)
- Rgs10 (regulator of G-protein signaling 10)
- Rgs4 (regulator of G-protein signaling 4)
- Rprm (reprimo, TP53 dependent G2 arrest mediator homolog)
- RT1-Ba (RT1 class II, locus Ba)
- RT1-CE5 (RT1 class I, locus CE5)
- RT1-Da (RT1 class II, locus Da)
- RT1-Db1 (RT1 class II, locus Db1)
- Sall1 (spalt-like transcription factor 1)
- Scnn1a (sodium channel epithelial 1 subunit alpha)
- Serpina7 (serpin family A member 7)
- Sgk1 (serum/glucocorticoid regulated kinase 1)
- Sik1 (salt-inducible kinase 1)
- Skil (SKI-like proto-oncogene)
- Slc13a3 (solute carrier family 13 member 3)
- Slc13a4 (solute carrier family 13 member 4)
- Slc1a4 (solute carrier family 1 member 4)
- Slc22a8 (solute carrier family 22 member 8)
- Slc25a10 (solute carrier family 25 member 10)
- Slc25a25 (solute carrier family 25 member 25)
- Slco1a4 (solute carrier organic anion transporter family, member 1a4)
- Slfn3 (schlafen 3)
- Sltm (SAFB-like, transcription modulator)
- Sox7 (SRY-box transcription factor 7)
- St6galnac4 (ST6 N-acetylgalactosaminide alpha-2,6-sialyltransferase 4)
- Stac3 (SH3 and cysteine rich domain 3)
- Sult2a6 (sulfotransferase family 2A, dehydroepiandrosterone (DHEA)-preferring, member 6)
- Tcf7l1 (transcription factor 7 like 1)
- Tle1 (TLE family member 1, transcriptional corepressor)
- Tle3 (TLE family member 3, transcriptional corepressor)
- Tmed3 (transmembrane p24 trafficking protein 3)
- Trim24 (tripartite motif-containing 24)
- Ugt2b1 (UDP glucuronosyltransferase 2 family, polypeptide B1)
- Ugt2b34l1 (UDP glucuronosyltransferase 2 family, polypeptide B34 like 1)
- Usp18 (ubiquitin specific peptidase 18)
- Zdhhc23 (zDHHC palmitoyltransferase 23)
- Zfp322a (zinc finger protein 322a)
